Gene set: Microrna-934 Orchestrating Neurogenesis Neural GSE119760 1
Species: Homo sapiens
Database: Enrichr library RNAseq Automatic GEO Signatures Human
Study: GSE119760
Set type: genes differentially expressed between conditions of a GEO RNA-seq study

Up-regulated or higher (250):
ABCC1, ABR, AC007318.5, AC008522.1, AC093616.4, ACTN1, ADAMTS8, ADCY10, ADCY3, ADGRB1, ADGRG1, AHNAK2, AKAP13, AL109923.1, AL365181.1, ANKRD34A, ANKRD52, AP2B1, ARHGAP24, ARHGEF4, ARTN, ATL3, B3GALNT2, BAAT, BAGE2,
BCOR, BP-2189O9.2, BRSK2, C1QTNF1, C3orf70, CA2, CA3, CADPS2, CALCB, CATSPERE, CBS, CCDC169-SOHLH2, CCND1, CD177, CDH18, CDH5, CDHR3, CDK6, CDKN2A, CGA, CH17-64J14.4, CH507-236L23.2, CH507-338C24.2, CLDN1, CLDN22,
CNN2, COL22A1, COL25A1, CORO2B, CTD-2132N18.3, CX3CL1, CYSTM1, DCDC2, DCHS1, DCT, DHFRP1, DMTN, DNAJB5, DPYD, DSG3, DUSP3, DUXAP9, DYNLRB1, EIF2S2P4, ELOVL7, ENTREP2, EPHA6, EPHX3, ETV7, FABP5P7,
FAM182B, FAM20C, FAM222B, FAR2, FBXL16, FBXO41, FGFRL1, FLRT3, FMN1, FMNL1, FOXL2, FOXL2NB, FOXO3B, GHRL, GJA9, GJD2, GNAI2, GNL3LP1, GNPDA1, GNRHR2P1, GPRIN2, GRIK5, GSAP, GUSBP3, HAPLN1,
HECW1, HESX1, HMCN1, HMOX1, HSD17B10, ICAM1, IFNE, IGF2R, KCNIP1, KCNJ5, KCNQ4, KIAA1549, KIF1A, KRT80, KRTAP5-2, L1CAM, LEF1, LINGO2, LL0XNC01-240C2.1, LPAL2, LRRTM1, MAGEL2, MAMLD1, MAP1LC3B2, MAPRE3,
MARS1, ME1, MEGF10, MGAT5B, MGLL, MICB, MPPED2, MYOZ2, NAP1L1P1, NCS1, NDRG4, NECTIN1, NIBAN1, NMNAT2, NMRK2, NOS1AP, NPFFR2, NRG1, NRP2, NRXN3, NTF3, NUDT19, NUP210, PARD3B, PCYT1B,
PDE1C, PDE3A, PDLIM3, PEDS1-UBE2V1, PFAS, PHC1P1, PIK3CD, PLA2G4C, PLAUR, PLPP2, PLXNA2, PMS2P10, POLR2A, PPIF, PPP1R14BP3, PPP2R2C, PRICKLE1, PSG5, PSMB9, PTPRD, PTPRS, PZP2P, RAB3B, RAB43P1, RASSF4,
RBPMS2, RGPD3, RNF4, RNF44, RP1-27O5.3, RP11-212D19.4, RP11-438J1.1, RP11-449H3.3, RP11-486B10.4, RP11-500M8.7, RP11-544M22.13, RP11-691N7.6, RP4-706A16.3, RP5-1022E24.6, RPL21P75, RPS6KL1, RRAGD, SACK1F, SCN5A, SEMA7A, SGIP1, SH3BP2, SHISAL1, SLC12A7, SLC2A3P1,
SLC43A3, SLC6A17, SLC6A9, SLC7A8, SMPDL3B, SNED1, SNX15, SP140, SPOCK1, SRCAP, SRPRA, STMN2, STXBP1, SUSD5, SYBU, SYK, SYNGAP1, SYNGR3, SYT9, SYTL5, TARS1, TATDN2P2, TBC1D16, TCEA1P2, TCF7,
TENM1, TFCP2L1, THBS2, TIMP2, TMED4, TMEM144, TMEM217, TMEM255B, TNF, TNFAIP2, TP53, TRBC2, TRRAP, TUBAP2, TUBB2B, UBE2F-SCLY, UCHL1, WARS1, WNT2B, Z83313.1, ZFHX2, ZMIZ1, ZNF239, ZNF423, ZNF853

Down-regulated or lower (250):
SLC27A6, TEX14, AREL1, LILRB3, MYL7, ALDH5A1, ATP1A4, AQP3, C1orf116, HTR7P1, PKD1P5, VTCN1, ARLN, ACTG2, SULT1E1, ABCA4, CROT, MRFAP1, STX12, ITM2A, MLEC, XCR1, CPM, CD9, SSU72P6,
GLDN, SPTLC3, MRPS6, LILRA6, H2BC18, NT5DC3, SERPINB7, BLNK, ZSCAN4, OTOGL, CAB39L, SYNGR2, MAP6D1, KANK1, EPCAM, CDC50A, DBI, SORT1, SLC37A1, CRYBG1, RP11-347C12.3, CNGA1, LMOD1, SMPDL3A, S100A9,
SCUBE3, ATP6V0A4, RPL23AP87, OLFM4, TACSTD2, DLG2, CASQ2, MTUS1, PPARG, FBXO25, S100A4, CLEC1A, H2BC21, PCDH1, RAB15, TNFSF9, FAM106A, MPZL1, STEAP3, LIMK2, KCNMB4, NFE2L3P1, ZNF204P, BORCS5, UBASH3B,
ARHGDIB, TLR5, BFSP1, MUC16, TBC1D8, SLC2A1, FAM156A, COL17A1, CST6, ACE2, ADAM28, TP53INP1, GPD1L, C6, TP63, TRDN, NEK6, SLC1A6, KRT15, TTC9, SLC49A4, SPX, PDGFRL, CLEC7A, VOPP1,
EPB41L4B, UCP2, KRT72, CDA, MTCL1, MYRFL, LCMT1, ERICH5, BNIPL, PIK3IP1, HCAR3, RASGRF1, CAPG, CYRIA, RNF144B, LARGE1, MANBA, AKR1C3, MICE, MCCC1, GABRP, HSPD1P6, HHLA1, HABP4, FAM20B,
TYW1, FGFBP1, TFAP2C, CCR1, CCDC69, TRIM29, NR2F2, TLR7, IL1RAPL2, ZNF750, CAPNS2, CXorf49B, ANKRD22, ARPC2, MYORG, HLA-V, SH3YL1, GPR37L1, CYP1A1, PRRG2, RP11-303G3.6, MEX3D, CBLC, RHOV, ICA1,
AFAP1L1, PYHIN1, STS, CALHM6, UPK2, F5, AMD1P4, OPN3, IL1B, ADGRF4, SLX1B, IGSF6, RP11-360D2.2, MAGEA11, ACMSD, FUT4, PPP1R3B, ANKRD37, CYP2J2, PLAAT4, EFNA1, TCAF2, MYCT1, CYP4A22, PRSS12,
UPK1B, TAT, RPL3P4, EIF2B2, TRPC4AP, MOXD1, HES2, CCDC192, ITIH5, TMPRSS3, TDH, GRHL2, RIPK4, TXNDC12, PAQR5, HAS3, CXCR6, DPAGT1, MAL, H2AC6, RP11-432M8.9, CREG1, SRP19, PIWIL4, RP11-61L23.2,
TNNT3, IRF6, NECTIN4, CXorf49, HLA-DRB1, AC004381.8, AADAT, VGLL1, S100P, RCSD1, NUP210L, TAF15, KIF3B, IGFBP3, TRIM64, ZBTB7C, BPNT2, SLC44A3, SLC1A3, INHA, TSPYL2, ZNF433, DCLK3, SLC39A11, ALOX5,
TPD52L1, MUC15, AC110615.1, CYP3A7, THRB, PRR15L, RPL23AP1, ACKR2, HCAR2, CERS3, FAM43B, WDR93, CACNA1S, SELENOS, H2BC8, AC005154.7, ST6GALNAC2, C1orf21, TMPRSS2, ABCA12, ACSM3, CASQ1, PLAC8, CLDN23, SDC1
